Gastric Tissue Lats1 2-Knockout GSE104821 1
Mus musculus, Enrichr library RNAseq Automatic GEO Signatures Mouse

Study: GSE104821
Set type: genes differentially expressed between conditions of a GEO RNA-seq study

Up-regulated or higher (250):
Card10, Tipin, Kif2c, Trp53inp1, Gpatch4, Pold2, Stmn1, Sulf2, Pfas, Mcm2, Lbr, Ptma, Pola1, Cad, Suv39h1, Ncaph, Stil, Hat1, Stard4, Shmt2, Gm8730, Pole, Thada, Atic, Alg8,
Cenpi, Cct5, Chaf1b, Phb1, Cmah, Rcc2, Polr1a, Pak6, Mrps27, Ranbp1, Nptx2, Rfc4, Ddx27, Hells, Ptpn13, Orc6, Kif23, Ppat, Nup133, Cdca7, Dkc1, Ncapd3, Eif4a-ps4, Cenpf, Cluh,
Klk10, Mybbp1a, Pbk, Nucleolin, Ptges3-ps, Aspa, Lyar, Ctdsp2-ps, Mcm5, Ilf2, Csnk1e, Ruvbl2, Hcfc1, Pclaf, Gm21985, Dnmt1, Mdn1, Gart, Rbpj-ps3, Isyna1, Scd2, Cbx6, Trp53, Nat10, Prim1,
Ect2, Anp32e, Gusb, Ccn2, Vtcn1, Ckap2, Aspm, Ipo5, Nop56, Gm13123, Ccnd1, Tacstd2, Rbm19, Wdhd1, Lrg1, Nsd2, Prmt1, Ncapd2, Hmgb3, Gm9625, Mcm3, Apobec3, Nup107, Nup155, Gcn1,
Psat1, Ipo9, Timeless, Tiam1, Dna2, Tgm2, Ptms, Nup160, Kif20a, Siva1, Tmem147, Ctps1, Prc1, Zdhhc15, Ajuba, Trim28, Chaf1a, Larp7, Pus1, Thbs1, Sgo1, Elovl5, Rangrf, Gm7332, Hmgb2,
Cxcl5, Lmf2, Tppp3, Ssrp1, Dok7, Mta1, Prmt5, Top2a, Hr, L3mbtl2, Gm20458, Ccnf, Slc75a1, Tln2, Umps, Cbx3-ps6, Smc4, Tuba1b, Ndc1, Kifc3, Kif20b, Topbp1, Lrrc31, Apex1, Dhcr7,
Gar1, Nhp2, Uhrf1, Fbxo5, Vars1, Lig1, Pcyt1b, Bub1b, Atp11a, Nusap1, Hnrnpa1, Gm8186, Cdk6, Igkv3-10, Rrp15, Cdk4, Pes1, Igkv3-12, Lrfn4, Nup205, Clspn, Nomo1, Shcbp1, Mcm7, Smc2,
Exo1, Anln, Knl1, Utp20, Chst4, Onecut3, Kif11, Snrnp200, Pcsk9, Mrto4, Prpf31, Ntng1, Rbbp7, Actl6a, Rrm1, Cxcl17, Snrpd1, Cct3, Rps13-ps1, Lmnb1, Plxnb1, Ipo4, Ampd2, Ilf3, Nap1l1,
Mthfd1, Npm1, Ldhd, Hmgn1, Mcm6, Cse1l, Gm12751, Tfdp1, Parp1, Srrt, Cd14, Paxip1, Tcf3, Fads2, Nup210, Wnt4, Tmpo, Nup85, Ptpn14, Wwc2, Shmt1, Abca2, Orc1, Igfbp5, Notch2,
Espl1, Hirip3, Tcof1, Sulf1, Anapc5, Nasp, Msh2, Mad2l1, Itpr1, Cpne2, Nrm, Incenp, Ttf2, Tubb5, Trub1, Fbl, Bcam, Dtl, Fignl1, Prpf19, Npm3, Ruvbl1, Ddx39b, Impdh2, Nop58

Down-regulated or lower (250):
Abcb6, Abcd3, Abhd12, Abhd5, Abi1, Acacb, Acad11, Acer1, Acox1, Acsbg1, Acsl3, Actr3, Adar, Agpat4, Akr1b8, Aldh3a2, Aldh3b2, Ankib1, Ankrd22, Anks4b, Anxa10, Aqp3, Arap2, Dok1, Atf4,
Atp6v1e1, Atp8b1, B3galt5, Bcl2l14, Bmp2, Brca2, C1qtnf12, Ca13, Capg, Capn9, Casp6, Cast, Cbr1, Ccbe1, Cd300e, Cdc50b, Cdkn1a, Cds1, Chmp1b, Chpt1, Cidec, Coq10b, Cox5a, Cpeb2, Cpt1a,
Cpt2, Csnk1g3, Cyp2c65, Cyp2j6, Cystm1, Dennd1c, Dgat2, Dlgap1, Dnajb13, Dok4, Dstn, Dstyk, Edem3, Eeig1, Ehhadh, Eif2ak2, Elf3, Elovl7, Entpd5, Epop, Erbin, Ermp1, Esd, Ethe1, Etnk1,
Fa2h, Fam3b, Fam3d, Fer1l6, Fhdc1, Fmn1, Frg1, Frmpd1, Ftl1, Gkn2, Glrx, Cycs, Gm10443, Gm12252, Gm12918, Gm42927, Gnaq, Golga7, Gsdma2, Gsn, Gsta1, Gsta4, Gsta5, Gstp2, Hadha,
Hadhb, Hapstr1, Higd1a, Hmox1, Hsd17b11, Hsdl2, Htatip2, Icosl, Ikzf2, Irf9, Jag1, Kcnj15, Kcnk6, Kif1b, Klf10, Krt20, Krt78, Krt79, Lats1, Lcorl, Lgals2, Lgals9, Lima1, Lipa, Lmo4,
Lpar1, Lrrc1, Lxn, Ly6g6c, Macc1, Macir, Mal, Maob, Map2k1, Mapk1ip1l, Med13, Mfsd6, Mgst2, Mical2, Mims2, Mllt3, Mmp15, Mmp28, Mnmip1, Mogat1, Mpst, Ms4a8a, N4bp1, Ndrg1, Nhlrc3,
Nipal2, Nlrc4, Nostrin, Nqo1, Nr3c2, Nr4a2, Oas1a, Osbpl2, Osgin1, Ovol1, Palld, Papss2, Paqr7, Pcgf3, Peds1, Pip4k2c, Pip5k1b, Pla2g10, Pld3, Plekha8, Plgrkt, Pof1b, Pparg, Ppp1r15b, Psapl1,
Ptgr1, Pttg1ip, Pxmp4, Rab11a, Rab11fip4, Rab27a, Rab27b, Rab43, Rab9, Ralgapa2, Ralgps2, Rap2b, Rbm47, Rcan3, Rep15, Rfk, Rfxank, Rhobtb1, Rmdn2, Rnasel, Rnf144b, Rplp0, Rps3a2, Rps3a3, S100a13,
S100a14, S100a7l2, Samd8, Secisbp2l, Sgk2, Sh3rf2, Shoc2, Slc16a5, Slc25a20, Slc26a10, Slc26a2, Slc2a10, Slc49a3, Slc66a2, Slc9a2, Slurp1, Smim14, Snx13, Spint1, Sprr2a1, Sprr2a2, Sprr2a3, Spryd7, Sptssb, Sqor,
Suclg1, Sult1d1, Syt16, Sytl1, Me1, Tcf23, Tcf7l2, Teddm3, Tmem164, Tmem184a, Tmsb10, Tmt1a, Tnfrsf1b, Tob1, Tor3a, Tstd3, Ttc39b, Uap1, Ugp2, Ugt2b34, Uts2, Wipf2, Xkr9, Ypel5, Zfp53
